Organism: Homo sapiens
Source: Harmonizome dataset CMAP Signatures of Differentially Expressed Genes for Small Molecules
Set type: small molecule perturbation
Association: gene-small molecule associations by differential expression of gene following small molecule perturbation
Measurement: gene expression by microarray

Increased expression (99):
TDRKH, SLC46A3, STRN, PHF14, IGHG1, B4GALT6, IRF1, MPP2, MLLT11, DMC1, MAPT, NF2, MICAL1, GRK3, EPOR, RHOQ, TXNIP, SERPINB9, KBTBD11, ASAP3, ZNF76, PRKAR1B, OGFR, OAS3, ABHD6,
MKNK2, KLHL23, ZFP36L2, KLHL24, MAP4K2, SCRN3, PLEKHO2, GLRX, CTH, AAMDC, LRRC40, GPR37, NR2C1, CDC25A, S100A8, ZNF571, ANKMY1, N4BP2L2, KCNK15, FSTL3, FOXO1, HLA-J, TMEM63A, POLH, BTRC,
DIXDC1, SMARCD1, CEMIP, SLC25A21, NAIP, BLTP3B, MFAP3, ESRP2, TTC33, WDFY3, FKBP14, CFLAR, BTN2A2, RNFT2, LHPP, PIP5K1A, ELOVL4, VCPIP1, MET, TEAD3, SLC8B1, MATCAP2, ACOT8, C14orf93, HOXB7,
HFE, FKBP10, SMAD3, SWAP70, IGF1R, GAMT, GTF3C5, ZNF365, CSRP2, DESI2, MTM1, RAB26, ZNF816, DBT, TRAPPC14, NR2F6, PVR, MAP3K12, GLB1L, MED6, STYK1, RNFT1, AP2B1, DUSP6

Decreased expression (98):
ACADS, ACADSB, ACTR8, ADPRM, AFF4, ALKBH4, ARHGAP45, ARHGEF6, ASPSCR1, ATP7B, BRD9, CALCOCO1, CCDC121, CEBPZ, CHUK, CLK4, DDX43, DNA2, DNAJB2, DNAJC24, DUSP2, DUSP8, DYNC2I1, DZANK1, EMSY,
EPM2AIP1, FAAH, FAAP100, FAM193B, FBXL12, FBXL6, GNB1L, GTF3C4, H2AC11, H3C8, H4C3, HAUS7, HECTD4, HIRA, HMGCL, HSPA1L, HTR1E, KRT13, LINS1, LMNB1, LYRM9, METTL25B, METTL2B, MRM1, MTHFSD,
MUL1, MXD3, MYO19, NAV2, NDRG1, NT5E, P2RY6, PACSIN3, PARP12, PARP16, PARPBP, PDP1, PLEKHB1, PLEKHG6, PNPLA6, PSKH1, RANBP17, RARS1, RPS21, SEC61B, SIPA1L3, SLC31A2, SLC47A1, SNRPF, SRSF4,
STIMATE, SULT2B1, TBC1D12, TMED1, TMEM185B, TNRC6B, TRAF6, TTLL1, TUBGCP5, ULBP2, URB2, USP21, VASP, VGF, YJU2, YRDC, ZBTB3, ZBTB39, ZBTB40, ZNF141, ZNF35, ZNF665, ZNHIT2

Gene set: depudecin-982
